# CDC25A

Organism: Homo sapiens
Source: Harmonizome dataset LINCS L1000 CMAP CRISPR Knockout Consensus Signatures
Set type: gene perturbation
Association: gene-gene associations by differential expression of gene A following perturbation of gene B
Measurement: gene expression by L1000 assay

cell division cycle 25A. CDC25A is a member of the CDC25 family of phosphatases. CDC25A is required for progression from G1 to the S phase of the cell cycle. It activates the cyclin-dependent kinase CDC2 by removing two phosphate groups. CDC25A is specifically degraded in response to DNA damage, which prevents cells with chromosomal abnormalities from progressing through cell division. CDC25A is an oncogene, although its exact role in oncogenesis has not been demonstrated. Two transcript variants encoding different isoforms have been found for this gene. [provided by RefSeq, Jul 2008] (NCBI Entrez Gene Database, 993)

Increased expression (249):
MGP, LRRC17, CFI, GATM, CASP2, KIF20A, SPARCL1, IGFBP5, ASPH, ERAP2, GPM6B, S100B, GGH, FAM107A, SGCB, NEBL, DCXR, CD93, PLA2G2A, COL9A3, CDC42, SERPINA3, CADM1, AK4, SRPX2,
MT1X, ID4, MSX1, ADD3, SPARC, GOLT1B, FXYD6, HEY1, ACP6, ZIC1, TUBB2B, MMD, NPTX2, LGR5, WWTR1, AKR1B10, MAP2K6, AKR7A2, COQ8A, TMT1A, TYRP1, LGALS3, A2M, PUF60, CCNA2,
APOB, FKBP5, PLP1, COLEC12, MT1E, THBS4, S100A2, NRN1, SELENOP, FABP7, TMEM14A, EVL, EPHX1, APOLD1, PSRC1, EMP2, NRCAM, TPX2, CNN3, GPX3, HMMR, PRIM1, ID1, XIC, MAGEA3,
CTSZ, DIRAS3, ST6GALNAC2, MT1F, HILPDA, SORBS1, SSR1, CRIP2, DLGAP5, APOBEC3B, PLK1, FCGBP, FOXG1, PCYOX1L, RNASE1, LINC00623, ALDH3A2, TMSB15A, MT1H, EPHB2, DENND2D, BIRC5, CAPZB, OSTF1, DMAC2L,
SFRP1, LRRN3, PPT1, SRPX, ID3, CFH, GGPS1, CRELD2, LTBP2, RBM34, CTSK, RNASEH2A, APOC2, ATP11B, CD59, PRAME, THBD, ASH2L, MPPED2, PIR, GPC3, ACTA2, XRCC5, LRP4, GLUL,
CXCL12, ARID4A, TRMT5, CRIP1, RNASE6, IL17RB, GPM6A, PDIA3, PFKL, LYVE1, VTCN1, MT1HL1, CLU, AKR7A3, HNRNPL, PGAM1, NES, MT1G, APOA1, MAB21L2, HOXB6, MECOM, CDC45, CST3, PTTG1,
RBBP4, COL1A2, VSIG4, NREP, BGN, TWIST1, NETO2, DCHS1, CPE, HMGB2, TCEAL2, ECI2, GPSM2, CLEC11A, IFI6, LAMP5, CPVL, IL1R1, BCHE, UCHL1, H1-10, STEAP1, SOX17, NSG1, TNNC1,
C7, PMP2, PLLP, ERG28, AK2, LMNB1, FGFR3, REG3A, HOXB7, ALB, DCT, HPRT1, ABCA8, AGT, GNAS, PLPP1, RGS5, QKI, PBX3, ADI1, HPF1, B3GNT1, TMEM204, TNS3, ATP1A2,
ENPP4, SYBU, MS4A4A, NCAM1, MIA, DAD1, SYNM, ACSF2, GRB14, LSM2, PEX2, AQP4, PLN, YWHAZ, MATN2, EFEMP1, REG1A, SPC25, DCPS, DACH1, PMEL, TNFRSF1B, GMDS, NCAPD2, PLEKHB1,
SEMA3A, MAPK1, PDZRN3, LZTS1, NUSAP1, HCLS1, SCRG1, GATD3, SORD, TAF9B, RNASET2, CHEK1, F8, ENG, SRP9, PCOLCE, CYTL1, CCNB1, GALNT10, FMOD, FTO, APOC3, ADIRF, DYNC1I1

Decreased expression (250):
GAPDH HLA-DQA1 CDC25A SIK1 CD55 S100P DUSP5 SLC38A1 BASP1 NRIP1 MUC5B KRT7 TFAP2C TOX3 MSMB MAP7 MIR22HG MFAP5 RAB9A IRS2 CASP10 HOXD1 GREM1 CEACAM6 CA12
NVL MUC4 SLC30A1 AKAP8 CYP1B1 DCLK1 TFPI2 DNAJC12 LCN2 ZC3H12A CKS2 EIF2AK3 RBPMS OXSR1 IER5 BAG3 CRISP3 CXCL9 CITED2 DSE PDZK1IP1 FTH1 PPP1R15A SLC6A14 CHAC1
CXCL10 PPIF CXCL13 PTPN13 DRAM1 S100A12 ADO OPTN MSLN LTF NUP58 BMP2K BPIFA1 OSBPL10 AMIGO2 INAVA SLC31A2 RAB21 PTGES DUSP10 ZNF331 CMAHP SLC39A8 SOCS1 DEGS1
TNFAIP3 ST6GALNAC5 HERPUD1 GADD45A SMPDL3A WT1 ARMCX3 PERP TAP1 CDKN1A KRT14 UBE3C CXCL11 HBEGF SFTPB SLC35D1 PROM1 ENTPD4 SLC34A2 RNF6 C3orf52 KCTD5 PFKM TUFT1 NOTCH1
TSC22D2 DAPK1 RUNX3 CEACAM5 SLC44A4 DNAJC6 LRPPRC SUB1 CCP110 CLGN MAPK6 RPS27L ATF3 PLA2G7 PAWR GALNT14 SMURF1 RAP2C RNF19B PKP1 BAZ2B KRT34 ODC1 SMAD7 OXTR
THBS1 CSTA KRT6A BRPF1 NAA16 GABARAPL1 XK KRR1 PIEZO1 IRF1 SFTPA2 MICB EGR2 ATP5MF DPYSL2 MED13L NR4A2 PLK2 NT5E TSPYL5 TCN1 RAB3GAP1 SERPINB7 MCOLN1 SFN
HSPA4L TNFRSF10B STC1 TGFA NCOA3 MTCL1 ELANE NOP10 CLDN4 UQCRH SIRT1 PRKCI KCNS3 PLAAT4 HBD CORO2A JMJD6 CFB DDX21 CLCA2 HK2 KLC2 DDX42 TRANK1 SIX2
CXCL8 PIGA CDCP1 DTX4 TCTA SPAG1 GABRE PTER EMC3 POU2AF1 PRG2 RBM38 COL11A1 TMPRSS2 ADCY9 HSPH1 HSPA1A TUBB6 CYB5R2 PFDN4 GRB7 SGK1 RELB COQ10B NPAS2
ISG20 ZCCHC2 MCUB SPAG6 CHD1 CXCL1 S100A8 PTGS2 DDX3X COL10A1 TNFRSF17 GSE1 ATXN7 CYBA FEM1B TNFAIP2 ZNF217 ASS1 AKAP8L TSC22D1 IL11 RRAGC MLLT3 CLCA4 VAMP1
PAEP PCF11 YBX3 PHACTR2 ZBTB43 RND3 SLC22A5 PAPSS2 SETD5 DNAJA3 RREB1 CAMSAP2 LBH S100A9 EPHA2 BEX3 CYP4B1 SLC25A38 HAUS3 IL32 SECISBP2L CDC34 IL18 AKAP10 OSBPL3

Link: https://ncbi.nlm.nih.gov/gene/993
